Genes Up-Regulated In HD Markers In Human Caudate Nucleus (HG-U133A) E-AFMX-6
Mus musculus, Enrichr library HDSigDB Mouse 2021

Study: E-AFMX-6
Set type: gene signatures collected for Huntington's disease research
Resource: https://www.hdinhd.org/

Genes (176):
Abi3bp, Acss3, Ankrd44, Ano6, Antxr2, Ap1s2, Arhgap18, Arhgap42, Arhgap5, Arhgef26, Arrb1, Arrdc3, Arrdc4, Asxl1, B3gnt5, Bbx, Bcl6, Bdh2, Bmp2k, Bmpr1b, Boc, C1qc, Caps2, Cd109, Cd36,
Cdk5rap2, Cfap126, Cfap300, Cfap43, Cfap70, Cflar, Cgnl1, Chst5, Cimap1b, Cnih4, Col27a1, Coro1c, Cotl1, Cp, Crb1, Crispld1, Cybrd1, Daam1, Ddr2, Dipk2a, Dll1, Dnah5, Dnai4, Dnali1, Dock5,
Dock9, Dtna, Dtx3l, Dynlrb2, Efhb, Ell2, Enah, Erbin, Ets1, F11r, Fam107b, Fam81b, Fdft1, Fign, Fkbp5, Frmd6, Gab1, Gabrg1, Galnt15, Garem1, Gfap, Glis3, Gna13, Gnb4, Golim4,
Gopc, Hipk2, Hspb8, Hspd1, Ifngr1, Igdcc4, Ikzf2, Il17rd, Irag1, Irf2bp2, Itgb8, Itpkb, Itpripl2, Kat2b, Kat6a, Kctd15, Klf6, Klhl24, Klhl5, Lats2, Lifr, Lix1, Lpp, Lrp2, Ltn1,
Maml2, Man2a1, Map3k20, Map4k4, Ms4a7, Msi2, Mtus1, Nadk2, Neat1, Nebl, Nfia, Nfib, Nfix, Npas3, Nphp3, Npl, Nudt16, Oma1, Osbpl11, Osmr, Papln, Pax6, Pdk4, Phactr2, Phyhd1,
Pmp2, Pogk, Ppp4r2, Prdm16, Prrx1, Ptgr2, Ptpn13, Rab23, Rassf4, Rassf8, Rbms3, Rell1, Rftn2, Rfx4, Rhobtb3, Rnf135, Rnf182, Rnf19a, Sall1, Sav1, Scaf11, Sfrp2, Sgms2, Slc14a1, Slc16a9,
Slc44a1, Slc7a2, Smad1, Smad5, Smad9, Socs3, Sowahc, Spata18, Spx, Sqstm1, Ston2, Synpo2, Sytl4, Tcf4, Tgfb2, Tgfbr3, Tmcc3, Trim56, Trmt13, Trps1, Ube2d3, Usp53, Vangl2, Wls, Yap1,
Zmat1
